Organism: Homo sapiens
Source: Harmonizome dataset CMAP Signatures of Differentially Expressed Genes for Small Molecules
Set type: small molecule perturbation
Association: gene-small molecule associations by differential expression of gene following small molecule perturbation
Measurement: gene expression by microarray

Increased expression (99):
- IL11 (interleukin 11)
- IGFBP5 (insulin like growth factor binding protein 5)
- COL1A1 (collagen type I alpha 1 chain)
- OGFR (opioid growth factor receptor)
- DST (dystonin)
- GIMAP6 (GTPase, IMAP family member 6)
- SAA3P (serum amyloid A3, pseudogene)
- FBXO2 (F-box protein 2)
- CLTB (clathrin light chain B)
- C1QTNF3 (C1q and TNF related 3)
- SCN8A (sodium voltage-gated channel alpha subunit 8)
- CFLAR (CASP8 and FADD like apoptosis regulator)
- CA1 (carbonic anhydrase 1)
- IGLJ3 (immunoglobulin lambda joining 3)
- SLC30A3 (solute carrier family 30 member 3)
- DCN (decorin)
- RHBG (Rh family B glycoprotein)
- AKR1C1 (aldo-keto reductase family 1 member C1)
- HHAT (hedgehog acyltransferase)
- HOXA11 (homeobox A11)
- CD22 (CD22 molecule)
- TNFRSF25 (TNF receptor superfamily member 25)
- SVEP1 (sushi, von Willebrand factor type A, EGF and pentraxin domain containing 1)
- BRINP2 (BMP/retinoic acid inducible neural specific 2)
- N4BP2L1 (NEDD4 binding protein 2 like 1)
- APOC1 (apolipoprotein C1)
- HLA-DQB1 (major histocompatibility complex, class II, DQ beta 1)
- ADAMTSL4 (ADAMTS like 4)
- NR4A1 (nuclear receptor subfamily 4 group A member 1)
- MYCNOS (MYCN opposite strand)
- BCAT1 (branched chain amino acid transaminase 1)
- NECTIN3 (nectin cell adhesion molecule 3)
- GREB1L (GREB1 like retinoic acid receptor coactivator)
- RELB (RELB proto-oncogene, NF-kB subunit)
- AJAP1 (adherens junctions associated protein 1)
- MLLT10 (MLLT10 histone lysine methyltransferase DOT1L cofactor)
- COPZ2 (coat protein complex I subunit zeta 2)
- RAB40C (RAB40C, member RAS oncogene family)
- PCDH1 (protocadherin 1)
- CFAP410 (cilia and flagella associated protein 410)
- GABRQ (gamma-aminobutyric acid type A receptor subunit theta)
- ALDH6A1 (aldehyde dehydrogenase 6 family member A1)
- ZNF701 (zinc finger protein 701)
- WNT16 (Wnt family member 16)
- FYB1 (FYN binding protein 1)
- PLXNA2 (plexin A2)
- PPP4R4 (protein phosphatase 4 regulatory subunit 4)
- LIMCH1 (LIM and calponin homology domains 1)
- NCR2 (natural cytotoxicity triggering receptor 2)
- ACTG2 (actin gamma 2, smooth muscle)
- TBR1 (T-box brain transcription factor 1)
- XDH (xanthine dehydrogenase)
- MAPK7 (mitogen-activated protein kinase 7)
- TOR4A (torsin family 4 member A)
- HAO2 (hydroxyacid oxidase 2)
- ABI2 (abl interactor 2)
- PLEKHS1 (pleckstrin homology domain containing S1)
- VPS13B (vacuolar protein sorting 13 homolog B)
- RIN3 (Ras and Rab interactor 3)
- ZFP64 (ZFP64 zinc finger protein)
- INO80D (INO80 complex subunit D)
- CD48 (CD48 molecule)
- SLCO1C1 (solute carrier organic anion transporter family member 1C1)
- GPR75 (G protein-coupled receptor 75)
- AEBP1 (AE binding protein 1)
- GPNMB (glycoprotein nmb)
- HS3ST3A1 (heparan sulfate-glucosamine 3-sulfotransferase 3A1)
- HTR3A (5-hydroxytryptamine receptor 3A)
- DGCR8 (DGCR8 microprocessor complex subunit)
- ADM (adrenomedullin)
- GRB10 (growth factor receptor bound protein 10)
- SH3GL3 (SH3 domain containing GRB2 like 3, endophilin A3)
- TBL1X (transducin beta like 1 X-linked)
- ICA1 (islet cell autoantigen 1)
- KRAS (KRas proto-oncogene, GTPase)
- POM121L2 (POM121 transmembrane nucleoporin like 2)
- RAB3GAP2 (RAB3 GTPase activating non-catalytic protein subunit 2)
- SDHB (succinate dehydrogenase complex iron sulfur subunit B)
- PDGFA (platelet derived growth factor subunit A)
- CACNG1 (calcium voltage-gated channel auxiliary subunit gamma 1)
- FGF18 (fibroblast growth factor 18)
- WNT6 (Wnt family member 6)
- AKAP1 (A-kinase anchoring protein 1)
- NRSN2 (neurensin 2)
- ACADS (acyl-CoA dehydrogenase short chain)
- S100A7 (S100 calcium binding protein A7)
- APC (APC regulator of Wnt signaling pathway)
- DMPK (DM1 protein kinase)
- EPHB1 (EPH receptor B1)
- UNC5B (unc-5 netrin receptor B)
- BICDL1 (BICD family like cargo adaptor 1)
- MINDY3 (MINDY lysine 48 deubiquitinase 3)
- SSTR4 (somatostatin receptor 4)
- CLIC5 (CLIC family member 5)
- RPH3A (rabphilin 3A)
- SPON2 (spondin 2)
- ACO2 (aconitase 2)
- SAG (S-antigen visual arrestin)
- AFDN (afadin, adherens junction formation factor)

Decreased expression (99):
C6orf47 H1-3 NOS1AP MICAL1 ZNF37BP VPS33A ADAMTSL3 CLCN6 CYP26B1 SYBU DYSF PCDHB13 P2RY1 MFGE8 MRPS18C SLC34A2 LHX1 SLC2A11 CLBA1 PAX9 HSD17B14 HERC3 CLEC7A S100A9 CCP110
TMEM120B KCNMB1 SCGB2A2 BAP1 INPP5J CCRL2 LOC100286895 SIPA1 CD83 SERGEF ARMC6 FLJ11710 PTK6 SMR3A PCDHA5 SLC68A1 POLL QSER1 RNPEPL1 CRADD XYLT2 BFSP1 FAM110B PDE6C TGFB1I1
AKR1B1 SAYSD1 ELSPBP1 ADAP2 LINC01587 THBS3 CCDC85C LCP1 ZMAT5 KLF7 ERCC6 TCTN2 RNF31 RNF39 SIGLEC15 GJA9 TMA16 PLA2G3 AUTS2 KCNF1 ZFHX4 PLAT DPY19L1P1 SCG2 RPL23AP32
CDK20 PLA2G1B IQSEC2 GNG4 CYP26A1 REM1 FGF23 CCDC121 ABCC2 DFFB GNA14 FMOD LMO2 TMEM212 CENPO TARP SREK1IP1 CLGN DMTN SEC14L2 STEAP4 FKBP5 OR2F1 GUCY1A2

Set: myosmine-4759
